# Met knockout mouse GSE4451 sample 1999

Organism: Mus musculus
Source: Enrichr library Gene Perturbations from GEO
Set type: genes differentially expressed after knockdown, knockout, mutation or overexpression of the named gene
Resource: http://www.ncbi.nlm.nih.gov/geo/

Up-regulated or higher (311):
2310035P21Rik Grm2 Sgcb Cd81 Gcdh Mustn1 Pcyox1 Asns Nnmt Zcchc9 Pitpnb Sirpa Dnm2 3100002H20Rik Or13c7e Larp6 Robo1 Haus8 Ddb1 Ehbp1l1 Iigp1 9530034A14Rik Col16a1 Aldh6a1 Prl7a1
Col1a2 4933423N03Rik 4921511E18Rik Loxl2 2510017J16Rik Pinlyp Mcm2 MSZF17 Ajuba Higd1a S100a10 Ptges3l MSZF81 Il33 Mmd Tmem217 Cnn3 Csf1 Rab31 Ppp2r5c LOC75771 1700058M13Rik Cyp4a14 Adcy3 Irak1bp1
Tpm2 Zfp950 4930432F04Rik Cyp4a12a Hoxa10 Wdr31 F3 9530049O05Rik Phkg1 Gpam Krt7 Abca3 Pear1 Pmpca Plk2 F13b Macf1 Gpnmb Nap1l3 Mpp1 Echdc3 4930412E21Rik C430039J01Rik Sprr2e Enpp3
Ubd Foxg1 Paox Il15ra Tshb Lurap1l Hacd1 Ager Egln3 Mcpt-ps1 Ptchd3 Trpv6 Park7 Cyb5r3 5031426D15Rik Cldn3 Crot Scn4a Gde1 Ugt2b1 Ddah1 Sprr1a Chga Nsdhl 1810007D17Rik
C430014O12Rik Prxl2b Dbi Hemgn Zswim8 Ucp2 Pih1d1 Pls3 Actn1 Mfn2 Gvin-ps5 Acot9 Fto Tagln2 Spag16 Myo5a Wdr7 Ak3 4930423B08Rik Ech1 Tac1 Caly Gstt1 Ass1 Ccdc138
Krt8 Slc38a3 Prkci Braf Cmbl Tbl1xr1 Elovl6 Picalm Scd1 Cbr2 Emd Fasn Acsm3 Kctd17 Khdrbs3 Hamp Exoc6b Dusp3 Cnn2 Cdipt 3300002P13Rik Axin2 Dct Tmco1 4933411B09Rik
Upk2 Zfp1000 Foxd3 9530067L11Rik Ccl2 Itga7 Rexo1 Prelid2 C330019O22Rik Mtap Pabpc4l Spopl Lgals3 Fads3 Aldob Gsx2 Uqcrb Papss2 Trpm1 Lrg1 Rwdd1 Gsta1 Ptp4a1 Ilk 4930545L23Rik
Sprr2b Tpm1 Grb14 Aldh1a7 Mrpl33 Aldh1l1 Tdo2 9130604C24Rik Tmem67 Nfxl1 1700047M11Rik Ldha Capza2 Sorbs2 Rdh10 Sla2 Med21 Prdx6 Ppan Parp14 Plet1 4930415P13Rik Tubb2b Sgk1 Kpna4
Idua Il36a Tuft1 B4galt1 Aldh1a1 Naga Haao Gbp4 Capn8 Hif1a Tgm2 4930449E18Rik Fkbp4 Fdps Mpc1 Arrdc1 Cyb5a Tm4sf4 Dnajc5 Il34 Nat8f5 Cacul1 Plcb3 Cttnbp2 4930481A15Rik
Zfp451 G6pd2 Hyal1 Slc43a3 4930437M23Rik Myo1c Dnaaf9 Acaa1a Ethe1 Gpcpd1 Cblif Sqor Efhd2 Sat1 Trim16 Tead1 Anxa6 Aass H1f4 Inmt 4930570G05Rik 4930573O16Rik Fabp1 Fam13c Fscn1
Hpd Zswim9 Psmd1 Cts6 Mybph Mybl1 MSZF78 Gatm Farp2 Stk38l Wdr73 Ak4 Paf1 Gstm3 Tnnt2 4931402G19Rik Rnd2 Wipf2 Wwc1 Neurl3 Leap2 Peds1 Hba-x Sprr2g Aldh7a1
Pik3r1 Vav1 Ccdc28a Meg3 Nup205 Tcaf2 9530086O07Rik Doc2a Maf Ncoa4 Zbtb43 Nr6a1 Rai14 6530402F18Rik Lcp1 Ifi204 Galnt3 Sf3a1 Acot7 S100a6 Ly6d Noct Slpi Ttll8 S100a11
Litaf Sptan1 Nat8 Cps1 Phka1 Il2ra Nfkb1 Myadm Lnx2 Acox1 Eya4

Down-regulated or lower (289):
Psmd12 Nudt7 Fst Rab19 Mb21d2 Taf8 Apoa4 Poc1b Neurl2 Cfi Tpbpb 5430437J10Rik Cdh1 Atg7 Vamp1 Gcnt1 2900060K15Rik Mgat5 Fxyd7 Pogk Cit Gys1 Dnajc3 Shisa9 Ero1b
Or10p22 Nktr Nrf1 Myadml2 Slc29a1 Furin G0s2 Med7 Ccdc71l Eif3l Acvr1 Bcl11a Scara5 Snord3a Anxa9 1700102P08Rik 2210408I21Rik Nelfb Mettl6 Sall2 Igk-V28 Sec24b Styx Nbr1 Pierce1
Clca1 Pdia6 4930470H14Rik 1700015P03Rik Il23a 6030460B20Rik Pkmyt1 Retreg3 1700047A11Rik 3110080O07Rik Slc1a5 Ahsg Dlgap4 2010109N18Rik Vwa1 Fzd7 Med13 Camk2g Tada3 2310029O18Rik Frmd6 Ppp1r15a Ubr4 Uckl1 Unkl
Fkbp11 Prss56 D730001M18Rik Rasl11a 4930515G01Rik Fabp5 1700012D01Rik Apcdd1 Mesp2 Snord13 Dnajb3 Fam32a Neat1 Spp1 Prrc2a Ngdn Prss36 Hgsnat Lman1 Lmbr1 F11 Myt1l Btc Blvrb Gstcd
Spink12 Gal Actr10 Slc35b1 Tubgcp4 Avil Dlg5 App Rpia 1810056I18Rik 8430406P12Rik Plk3 Ddx59 Psenen Ccdc172 Mul1 Saa3 2410006H16Rik Dmrt2 5530400K19Rik 8430418B16Rik Gm4022 Chd1l Capn1 Sdr39u1
Ddx10 Matk Snrpe Hcn3 Rad54l Trp53inp1 Gm16867 Rbp4 1110019D14Rik F2 Copg2os2 Rab3b Hsp90b1 Gfpt1 5730409K12Rik Pygl Golim4 Pdia4 Tnip1 Eea1 Dnajb9 Gpm6a Usp46os2 Fimp1 Bmp7
Bean1 Timmdc1 Krt18 Tbcb Vpreb1b Srxn1 Lxn 6330409D20Rik Nf1 Ccdc47 B4galnt1 Hsdl2 Plb1 Csf3r Cldn6 4930545E07Rik Clcn3 Trim39 Ctrb1 Rspry1 Fetub Rad51b Dffa Arhgdig Etfdh
1700054A03Rik Map3k5 Brs3 Ebi3 H1f0 Serpina3i Rnf186 Stpg3 Hk1 Gjc2 4930511A08Rik Ankle2 Csnk2a1 Calcoco1 Erln Ssr3 1700064M15Rik Saa-ps Rabif Cd1d2 Spryd7 Trim12a Gldc Dctn1 Flywch2
Sftpa1 Stx4a Mef2a Sec11c Spg21 Zfp512 Lonp1 Dock8 Gins2 Klf9 Hsd3b7 Gm9754 Apoa1 Tbc1d21 Mcpt9 Sphk2 Crocc Tpra1 Map3k8 Ccr1 Snx20 Dbp Epc1 Ca13 Glycam1
Saa2 BC100451 Trbv1 Krtcap2 1700016K05Rik 4933431J24Rik Trgv7 1500004A13Rik Ctsl Cish Tnfrsf12a Ddx3y 4930572C08Rik Slc25a29 Phlda1 Herpud1 Egr1 Soat1 Emc2 Desi2 Hsd17b6 Asb3 Ggct Xbp1 1700108I11Rik
Arvcf Apoa2 9130214F15Rik Arhgef1 Larp7 Foxq1 F5 Nedd4 Cd1d1 Mtss1 Hspa5 Tspyl2 Calr Nat8f2 Efnb1 Hyou1 Ubxn1 2610303G11Rik Hsd11b1 H2ax Ldlr Aqp2 Reg3g Sap130 Gnal
Cftr Tzmp1 Cnnm2 Cnppd1 Nkpd1 Aqp5 Gm6034 Ormdl2 2810403D21Rik Ly6g6e Rabep2 Arhgap6 Pla2g12a 2810032G03Rik

Study: GSE4451
